Sodium Arsenite-30 mg/kg in Saline-Rat-Bone marrow-1d
Rattus norvegicus, Enrichr library DrugMatrix

Set type: genes differentially expressed in rat or human cells and tissues after a compound
Resource: https://ntp.niehs.nih.gov/drugmatrix/

Up-regulated or higher (339):
Jchain, Cox14, Churc1, Rheb, Cpne3, Ankrd10, Snrpel1, Psmc1, Parl, Rnasek, Lsp1, Cotl1, Anp32e, Racgap1, Ifngr1, Ubxn6, Sft2d1, Fam76a, Ppp1r18, Gmfg, Sod1, Atp6v0b, Tubb4b, Arhgef18, Arhgap45,
Cd47, Zfp330, Rpl12, Luc7l2, Rpl6, Zc3h15-ps3, Vps25, Ahcy, B3GNT1, Ppp2r1b, Ccl6, Pglyrp1, Tgoln2, Pnrc2, Urod, Plbd1, Ostf1, Prg2, Atp5f1a, Alox15, Rps10, Dnpep, Anapc5, Ttyh3, Psma6,
Mag, Msrb1, Rnaset2, Rpl35a, Snx5, Sh2d3c, Pklr, Sf3b3, Klf6, Ilk, LOC685548, Smad5, Nme1, Tmem134, Rhog, Pabir1, Larp7, Ptpn18, Timm23, Clec4a3, Dhrs1, Capg, Chmp5, Ndufb11, Rps19,
Wdr83os, Smap2, Lrg1, Rnpc3, Akr7a3, Babam2, Polr2g, Selenof, Ptprj, Kdelr2, Pgam1, Papss1, Ceacam1, Sh3bgrl3, Tmem50a, HIAT1, Pgls, Prex1, Cox7a2l, Tomm22, Rbm18, Dusp7, Ndufb5, Ctss, Rpl23,
Arap1, Snx3, Msl2, Grn, Serf2, Cnot8, Mkrn1, Hip1r, Coxfa4l3, Srgn, Lypla2, Rps20, Fcmr, Cd1d1, Uqcrh, H1f0, Git2, Gbe1, Mgat3, Rassf5, Lmbrd1, Taldo1, Rbis, Ccng1, Rpl29,
Dhx16, Adora3, Cdr2, Rilpl2, Nptxr, Afg3l2, Mgst1, Banf1, Wdr13, Fech, Unc93b1, Rpl32, Akr1a1, Selenoh, Hck, Prr13, Bcap31, Eif4e, Plac8, Clk3, Myo9b, Cib1, Rere, Mogs, Rbbp7,
Hp, Tyrobp, Usp5, Cops9, Fcna, Dynll1, Shisa5, Txnip, Tmem14c, Ube2l3, LOC366772, Acyp1, Irf7, Orai1, Ccnt2, Ankrd13c, Eif3h, Gpsm3, Mdh2, Ccr5, Kmt2c, Smpdl3a, Cul3, Anapc2, Scamp2,
Ypel3, Gnb1, Psme1, Arf4, RGD1563521, Hscb, Rgr, Cfl1, Macroh2a1, Ucp2, Arf5, Stt3b, Ctla2a, Atp6ap2, Mmp9, Rsad2, Mgmt, Fcgrt, Thada, Cox5a, Rab5if, C1qb, Aasdhppt, Ldha, Tacc3,
Btg2, Arhgdib, Sirt7, Pacsin2, Lyz2, Son, Calm2, Dusp11, Nlgn2, Jak3, Acta2, Pycard, Prkd2, Slc7a9, Fnbp1, Park7, Cdc42, Clns1a, Cnpy3, Papola, Skap2, Glul, Cd44, Bkgd, Cd37,
Chst12, Sypl1, Gripap1, Urah, Rnf10, Bnip3l, Txn1, Rabepk, Gsta2, Kcna2, Prf1, Cr1l, Cd40, Bpgm, Vdac2, Pld2, C1qc, Hadh, Sub1, Adam15, Atp5mc2, Ddx27, Hmox1, Wdr1, Mpp1,
Vim, Septin1, C1qa, Myadm, Fmnl3, Rbm3, RT1-DMb, Lamtor4, Mknk1, G6pd, Mier1, Eef1b2, Acsl4, Ptpn11, Fmnl1, Tmem263, Nme2, Sdhb, St3gal6, Rps5, Il16, Tram1, Rgs2, Nap1l4, Zfc3h1,
Lcn2, Fastkd2, Ibsp, Itpa, Tmod3, Ethe1, Bri3, Itm2c, Fbxo11, Pts, Cggbp1, Maf, Alox5ap, Cdk19, Qki, Tk1, Gstp1, Pacc1, Tbca, Lmo4, Cd74, Spc24, Slc40a1, Ctsz, Cebpd,
Atp6v1a, Nedd8, Ran, Ubl3, Aif1, Gtf2h5, Cxxc5, Gabarap, Npc2, Ap1s2, Lrba, Tmed7, Tm9sf2, Cbfb, Ccz1, Anxa1, Btf3, Arrb2, Vsir, C1qbp, Lgals3, Pan3, Fcnb, Stk10, Rnf130,
Nomo1, Fcf1, Ptpn6, Hopx, Amfr, Rps6, Cdk1, Dhrs11, Zfp36, Pcbp1, Tmed10, Klf4, Tspan3, Cnn2

Down-regulated or lower (261):
Abcb10, Alad, Alas2, Anapc15, Anp32a, Arl4a, Asic3, Atad2, Atg101, Atp1b3, Atp5mc1, Atp5mc3, Atp6v1c1, Axin1, Bap1, C10h17orf58, Ca2, Calm3, Carhsp1, Cavin2, Cbx5, Ccdc12, Ccdc47, Ccne1, Cd36,
Cd48, Cd53, Cdc25b, Cdc42ep3, Cdc45, Cdh1, Cdkn2c, Cenpt, Chd4, Cinp, Cltc, Cma1, Cmpk1, Cnpy4, Cog2, Cox17, Cpeb4, Creg1, Cse1l, Csrp1, Ctse, Cxcl12, Cyb5a, Cycs, Dapk1,
Dazap1, Ddx1, Ddx42, Dek, Dennd5a, Dnajb6, Dnajc3, Dnajc9, Dot1l, Dus1l, Eef1e1, Eif2ak1, Eif2s1, Eif3a, Eif4e2, Eif5, Espl1, Etf1, Ewsr1, Fam111a, Fam120a, Fbl, Fbxl5, Fbxo7, Fen1,
Flna, Fn3k, Fsaf1, Furin, Gadd45a, Gapvd1, Gatad2b, Gch1, Gclc, Gclm, Gda, Ggh, Glod5, Gspt1, Guk1, Gypc, H2ax, Hadhb, Hdac1, Hectd1, Hemgn, Herc4, Hipk1, Hmga2, Hmgb1,
Hmgn1, Hnrnpa1, Hnrnpm, Hprt1, Hrg, Hspa8, Ifrd2, Igfbp5, Incenp, Inhbe, Inpp5f, Ints13, Jagn1, Kcnn4, Kel, Khk, Kifc1, Kmt5a, Lage3, Lamtor2, Laptm4b, Lcp1, Lgals3bp, Lig1, LOC120102456,
LOC682398, Lsm14a, Lyar, Map3k12, Mcm4, Memo1, Mif, Minpp1, Mki67, Mmp14, Mocs1, Morc3, Mrfap1, Mrps11, Mrps5, Mthfd2, Mybl2, Myh9, Ncaph2, Ndufa5, Ndufb8, Nedd4, Nedd4l, Nmnat3, Nop53,
Notch2, Npm1, Nsun2, Nudt4, Nufip1, Nup153, Nup210, Nxt1, Pcna, Pecr, Phospho1, Picalm, Pip4k2a, Polr2c, Popdc2, Ppie, Ppm1a, Prdx2, Prkar2a, Prpf3, Prph, Prpsap2, Psma2, Psmb3, Psmc2,
Psmc4, Psmd13, Psmd2, Ptpa, Puf60, Rab27a, Rai14, Rb1, Rbm10, Resf1, Rexo2, Rfc3, RGD1561181, Rpia, Rpl10, Rpl10a, Rpl39, Rps11, Rps15, Rps17, Rps3a, Rpsa, S100a4, S100a9, Sae1,
Sec23b, Selenop, Sephs1, Serbp1, Sert1, Slc16a1, Slc4a1, Slc7a6os, Slu7, Smc1a, Smox, Snrnp27, Sparc, Srsf11, Srsf5, Stmn1, Stmp1, Swi5, Tacr1, Taf4, Tagln2, Tbce, Tcf19, Tcp1, Tcp11l2,
Tfdp1, Tln1, Tmcc2, Tmed2, Tmpo, Tnc, Top1, Tpm4, Tpt1, Trak2, Trappc1, Trim27, Trim28, Trir, Trnt1, Trpc4ap, Tspan8, Tuba1b, Tubb5, Ube2b, Ube2j2, Ubl4a, Ubqln1, Ubqln4, Unk,
Vdac3, Vps51, Wnk1, Xpo7, Ybx1, Ybx3, Ywhah, Zbtb7a, Zdhhc16, Zfp410, Zmat2
